# BRD-K85606544_HKI-272_NCIH2073_6.0_h_10.0_um

Organism: Homo sapiens
Source: Harmonizome dataset LINCS L1000 CMAP Signatures of Differentially Expressed Genes for Small Molecules
Set type: small molecule perturbation
Association: gene-small molecule associations by differential expression of gene following small molecule perturbation
Measurement: gene expression by L1000 assay

Increased expression (81):
- 1060P11.3
- ACSL1 (acyl-CoA synthetase long chain family member 1)
- ADGRG1 (adhesion G protein-coupled receptor G1)
- ALDOC (aldolase, fructose-bisphosphate C)
- ANK3 (ankyrin 3)
- ASNS (asparagine synthetase (glutamine-hydrolyzing))
- ATF4 (activating transcription factor 4)
- CARS1 (cysteinyl-tRNA synthetase 1)
- CD99 (CD99 molecule (Xg blood group))
- CETN2 (centrin 2)
- CFD (complement factor D)
- CLU (clusterin)
- CRABP2 (cellular retinoic acid binding protein 2)
- CRYAB (crystallin alpha B)
- CSTA (cystatin A)
- CYP4B1 (cytochrome P450 family 4 subfamily B member 1)
- CYP51A1 (cytochrome P450 family 51 subfamily A member 1)
- DDIT4 (DNA damage inducible transcript 4)
- DDX3Y (DEAD-box helicase 3 Y-linked)
- DHCR24 (24-dehydrocholesterol reductase)
- DHCR7 (7-dehydrocholesterol reductase)
- DNAJB2 (DnaJ heat shock protein family (Hsp40) member B2)
- EBP (EBP cholestenol delta-isomerase)
- EFNB2 (ephrin B2)
- FASN (fatty acid synthase)
- GARS1 (glycyl-tRNA synthetase 1)
- GLUL (glutamate-ammonia ligase)
- GRB10 (growth factor receptor bound protein 10)
- HMGCR (3-hydroxy-3-methylglutaryl-CoA reductase)
- HMGCS1 (3-hydroxy-3-methylglutaryl-CoA synthase 1)
- HMOX1 (heme oxygenase 1)
- HSD17B7 (hydroxysteroid 17-beta dehydrogenase 7)
- HSPA6 (heat shock protein family A (Hsp70) member 6)
- HSPG2 (heparan sulfate proteoglycan 2)
- IDI1 (isopentenyl-diphosphate delta isomerase 1)
- INSIG1 (insulin induced gene 1)
- KLF6 (KLF transcription factor 6)
- LDLR (low density lipoprotein receptor)
- LPIN1 (lipin 1)
- LSS (lanosterol synthase)
- MAGEA3 (MAGE family member A3)
- MAGEA6 (MAGE family member A6)
- MCAM (melanoma cell adhesion molecule)
- ME1 (malic enzyme 1)
- MICALL1 (MICAL like 1)
- MSMO1 (methylsterol monooxygenase 1)
- NEFL (neurofilament light chain)
- NEFM (neurofilament medium chain)
- NR2F2 (nuclear receptor subfamily 2 group F member 2)
- NSDHL (NAD(P) dependent 3-beta-hydroxysteroid dehydrogenase NSDHL)
- NUPR1 (nuclear protein 1, transcriptional regulator)
- OLFML2A (olfactomedin like 2A)
- PCK2 (phosphoenolpyruvate carboxykinase 2, mitochondrial)
- PDGFC (platelet derived growth factor C)
- PDZD2 (PDZ domain containing 2)
- PHGDH (phosphoglycerate dehydrogenase)
- PLEKHM1 (pleckstrin homology and RUN domain containing M1)
- RGCC (regulator of cell cycle)
- RHOB (ras homolog family member B)
- RNF19B (ring finger protein 19B)
- S100A10 (S100 calcium binding protein A10)
- SCD (stearoyl-CoA desaturase)
- SCYL3 (SCY1 like pseudokinase 3)
- SDCBP (syndecan binding protein)
- SFN (stratifin)
- SLC2A3 (solute carrier family 2 member 3)
- SLC2A6 (solute carrier family 2 member 6)
- SLC7A11 (solute carrier family 7 member 11)
- SPP1 (secreted phosphoprotein 1)
- SPRED2 (sprouty related EVH1 domain containing 2)
- SQLE (squalene epoxidase)
- SREBF2 (sterol regulatory element binding transcription factor 2)
- SYNGR3 (synaptogyrin 3)
- TARS1 (threonyl-tRNA synthetase 1)
- TLR2 (toll like receptor 2)
- TPPP3 (tubulin polymerization promoting protein family member 3)
- TSC22D3 (TSC22 domain family member 3)
- TUBB2A (tubulin beta 2A class IIa)
- VAT1 (vesicle amine transport 1)
- VWF (von Willebrand factor)
- YARS1 (tyrosyl-tRNA synthetase 1)

Decreased expression (41):
A2M, ALDH1A3, C6orf62, CA1, CCND1, CHGB, COL5A2, CP, CPS1, CSGALNACT1, CXCL13, DKK1, DUSP2, EFEMP1, FERMT1, G3BP1, GATA3, GCLC, GLRX, GNAS, GREM1, HPGD, INSM1, JADE2, LAMB1,
LUM, MOK, PAN2, PCSK1, POLR2K, RGS2, RHOBTB3, SLC26A2, SOX4, SPINK1, SRGN, TENT5A, TFPI2, TOR1A, UGDH, WWTR1
